# BRD-K12343256_trametinib_MCF7_24_h_3.33_um

Organism: Homo sapiens
Source: Harmonizome dataset LINCS L1000 CMAP Signatures of Differentially Expressed Genes for Small Molecules
Set type: small molecule perturbation
Association: gene-small molecule associations by differential expression of gene following small molecule perturbation
Measurement: gene expression by L1000 assay

Increased expression (23):
1060P11.3, ARG2, CALM3, FOS, GNAS, GPER1, GPNMB, H1-2, HOXD1, ISG15, LTF, MAFB, MME, MPPED2, NBEA, PAN2, SCPEP1, SLC35E2B, SOCS2, SYNE3, VTCN1, WFDC2, XIST

Decreased expression (45):
- DUSP4 (dual specificity phosphatase 4)
- ME1 (malic enzyme 1)
- PYGL (glycogen phosphorylase L)
- INPP4B (inositol polyphosphate-4-phosphatase type II B)
- HOPX (HOP homeobox)
- TIAM1 (TIAM Rac1 associated GEF 1)
- ITGB5 (integrin subunit beta 5)
- AGTR1 (angiotensin II receptor type 1)
- SLC1A3 (solute carrier family 1 member 3)
- CCND1 (cyclin D1)
- C7 (complement C7)
- EGR1 (early growth response 1)
- SUV39H1 (SUV39H1 histone lysine methyltransferase)
- DDX3Y (DEAD-box helicase 3 Y-linked)
- NNMT (nicotinamide N-methyltransferase)
- SCCPDH (saccharopine dehydrogenase (putative))
- UAP1 (UDP-N-acetylglucosamine pyrophosphorylase 1)
- SPARCL1 (SPARC like 1)
- CXCL14 (C-X-C motif chemokine ligand 14)
- SPRED2 (sprouty related EVH1 domain containing 2)
- LMNB1 (lamin B1)
- BHLHE40 (basic helix-loop-helix family member e40)
- S100A2 (S100 calcium binding protein A2)
- MGLL (monoglyceride lipase)
- TSPAN8 (tetraspanin 8)
- PRSS23 (serine protease 23)
- GPX3 (glutathione peroxidase 3)
- SPP1 (secreted phosphoprotein 1)
- TNC (tenascin C)
- TUBB2A (tubulin beta 2A class IIa)
- LAMP5 (lysosome associated membrane protein 5)
- PPARG (peroxisome proliferator activated receptor gamma)
- F13A1 (coagulation factor XIII A chain)
- NEBL (nebulette)
- PDGFRA (platelet derived growth factor receptor alpha)
- SOX9 (SRY-box transcription factor 9)
- CHRDL1 (chordin like 1)
- RHOBTB3 (Rho related BTB domain containing 3)
- PFKP (phosphofructokinase, platelet)
- MYBPC1 (myosin binding protein C1)
- FAS (Fas cell surface death receptor)
- ENC1 (ectodermal-neural cortex 1)
- ABCC3 (ATP binding cassette subfamily C member 3)
- RND3 (Rho family GTPase 3)
- SMAD3 (SMAD family member 3)
